Organism: Homo sapiens
Source: Enrichr library LINCS L1000 Chem Pert
Set type: genes differentially expressed after treatment with a drug or compound
Resource: https://clue.io/

Up-regulated or higher (9):
- FOXF1 (forkhead box F1)
- KCNJ12 (potassium inwardly rectifying channel subfamily J member 12)
- PDE4DIP (phosphodiesterase 4D interacting protein)
- NR0B1 (nuclear receptor subfamily 0 group B member 1)
- TM9SF2 (transmembrane 9 superfamily member 2)
- NR0B2 (nuclear receptor subfamily 0 group B member 2)
- HAVCR1 (hepatitis A virus cellular receptor 1)
- SLC25A13 (solute carrier family 25 member 13)
- DTNA (dystrobrevin alpha)

Down-regulated or lower (8):
- APOC4 (apolipoprotein C4)
- CDC14B (cell division cycle 14B)
- CEP68 (centrosomal protein 68)
- DDX28 (DEAD-box helicase 28)
- ENPP1 (ectonucleotide pyrophosphatase/phosphodiesterase 1)
- IGHM (immunoglobulin heavy constant mu)
- OXA1L (OXA1L mitochondrial inner membrane insertase)
- PIP4K2B (phosphatidylinositol-5-phosphate 4-kinase type 2 beta)

Set: CPC012 VCAP 24H-km00799-10.0
